Organism: Mus musculus
Source: Enrichr library SysMyo Muscle Gene Sets
Set type: genes differentially expressed in disease samples or models against controls
Resource: http://sys-myo.rhcloud.com/

Down-regulated or lower (149):
- A530053G22Rik (RIKEN cDNA A530053G22 gene)
- Abcd2 (ATP-binding cassette, sub-family D member 2)
- Acaa1b (acetyl-Coenzyme A acyltransferase 1B)
- Acp5 (acid phosphatase 5, tartrate resistant)
- Adgrd1 (adhesion G protein-coupled receptor D1)
- Adh1 (alcohol dehydrogenase 1 (class I))
- Adig (adipogenin)
- Adipoq (adiponectin, C1Q and collagen domain containing)
- Adrb3 (adrenergic receptor, beta 3)
- Agmo (alkylglycerol monooxygenase)
- Agt (angiotensinogen)
- Akr1c13 (aldo-keto reductase family 1, member C13)
- Alcam (activated leukocyte cell adhesion molecule)
- Aldh1a7 (aldehyde dehydrogenase family 1, subfamily A7)
- Amotl2 (angiomotin-like 2)
- Amy1 (amylase 1, salivary)
- Anxa1 (annexin A1)
- Anxa2 (annexin A2)
- Aoc3 (amine oxidase, copper containing 3)
- Apmap (adipocyte plasma membrane associated protein)
- Apoc1 (apolipoprotein C-I)
- Apoe (apolipoprotein E)
- Ar (androgen receptor)
- Arrb1 (arrestin, beta 1)
- Arxes1 (adipocyte-related X-chromosome expressed sequence 1)
- Arxes2 (adipocyte-related X-chromosome expressed sequence 2)
- Asns (asparagine synthetase)
- B3galnt1 (UDP-GalNAc:betaGlcNAc beta 1,3-galactosaminyltransferase, polypeptide 1)
- Bcap31 (B cell receptor associated protein 31)
- Bkgd (beta-keto-L-gulonate decarboxylase)
- Bscl2 (BSCL2 lipid droplet biogenesis associated, seipin)
- C1qtnf12 (C1q and tumor necrosis factor related 12)
- C1s1 (complement component 1, s subcomponent 1)
- C3 (complement component 3)
- C9orf72 (C9orf72, member of C9orf72-SMCR8 complex)
- Ca3 (carbonic anhydrase 3)
- Ca5b (carbonic anhydrase 5B)
- Casp8 (caspase 8)
- Cav2 (caveolin 2)
- Ccdc80 (coiled-coil domain containing 80)
- Cd1d1 (CD1d1 antigen)
- Cd302 (CD302 antigen)
- Cdkn2c (cyclin dependent kinase inhibitor 2C)
- Cdo1 (cysteine dioxygenase 1, cytosolic)
- Cebpa (CCAAT/enhancer binding protein alpha)
- Ces1d (carboxylesterase 1D)
- Ces1f (carboxylesterase 1F)
- Cfap68 (cilia and flagella associated protein 68)
- Cfd (complement factor D)
- Chdh (choline dehydrogenase)
- Cib2 (calcium and integrin binding family member 2)
- Cidec (cell death-inducing DFFA-like effector c)
- Csad (cysteine sulfinic acid decarboxylase)
- Ctdspl (CTD small phosphatase like)
- Cyb5a (cytochrome b5 type A (microsomal))
- Cyp2e1 (cytochrome P450, family 2, subfamily e, polypeptide 1)
- Cyp2f2 (cytochrome P450, family 2, subfamily f, polypeptide 2)
- Dbi (diazepam binding inhibitor)
- Derl1 (Der1-like domain family, member 1)
- Dmrt2 (doublesex and mab-3 related transcription factor 2)
- Dram1 (DNA-damage regulated autophagy modulator 1)
- Edem1 (ER degradation enhancer, mannosidase alpha-like 1)
- Eepd1 (endonuclease/exonuclease/phosphatase family domain containing 1)
- Efemp1 (epidermal growth factor-containing fibulin-like extracellular matrix protein 1)
- Eif4ebp1 (eukaryotic translation initiation factor 4E binding protein 1)
- Enpp2 (ectonucleotide pyrophosphatase/phosphodiesterase 2)
- Fbxl4 (F-box and leucine-rich repeat protein 4)
- Fcor (Foxo1 corepressor)
- Ffar4 (free fatty acid receptor 4)
- Gdf10 (growth differentiation factor 10)
- Glb1l2 (galactosidase, beta 1-like 2)
- Gnai1 (G protein subunit alpha i1)
- Grina (glutamate receptor, ionotropic, N-methyl D-aspartate-associated protein 1 (glutamate binding))
- Gstz1 (glutathione transferase zeta 1 (maleylacetoacetate isomerase))
- H6pd (hexose-6-phosphate dehydrogenase (glucose 1-dehydrogenase))
- Heph (hephaestin)
- Hmgn3 (high mobility group nucleosomal binding domain 3)
- Hp (haptoglobin)
- Hsd11b1 (hydroxysteroid 11-beta dehydrogenase 1)
- Iah1 (isoamyl acetate-hydrolyzing esterase 1 homolog)
- Igf1 (insulin-like growth factor 1)
- Igfbp6 (insulin-like growth factor binding protein 6)
- Itih5 (inter-alpha-trypsin inhibitor, heavy chain 5)
- Lep (leptin)
- Lgals1 (lectin, galactose binding, soluble 1)
- Lrg1 (leucine-rich alpha-2-glycoprotein 1)
- Ltbp3 (latent transforming growth factor beta binding protein 3)
- Ltc4s (leukotriene C4 synthase)
- Mgst2 (microsomal glutathione S-transferase 2)
- Mmd (monocyte to macrophage differentiation-associated)
- Mogat1 (monoacylglycerol O-acyltransferase 1)
- Mrap (melanocortin 2 receptor accessory protein)
- Nnat (neuronatin)
- Nnmt (nicotinamide N-methyltransferase)
- Npc2 (NPC intracellular cholesterol transporter 2)
- Npr3 (natriuretic peptide receptor 3)
- Nupr1 (nuclear protein transcription regulator 1)
- Ormdl2 (ORM1-like 2 (S. cerevisiae))
- Ormdl3 (ORM1-like 3 (S. cerevisiae))
- Pcx (pyruvate carboxylase)
- Penk (preproenkephalin)
- Pgd (phosphogluconate dehydrogenase)
- Pgrmc1 (progesterone receptor membrane component 1)
- Plaat3 (phospholipase A and acyltransferase 3)
- Plin4 (perilipin 4)
- Rbp4 (retinol binding protein 4, plasma)
- Pon3 (paraoxonase 3)
- Pparg (peroxisome proliferator activated receptor gamma)
- Ppm1m (protein phosphatase 1M)
- Ppp2r1b (protein phosphatase 2, regulatory subunit A, beta)
- Prkar2b (protein kinase, cAMP dependent regulatory, type II beta)
- Prxl2a (peroxiredoxin like 2A)
- Psat1 (phosphoserine aminotransferase 1)
- Ptp4a1 (protein tyrosine phosphatase 4a1)
- Pygl (liver glycogen phosphorylase)
- Rab34 (RAB34, member RAS oncogene family)
- Retn (resistin)
- Retnla (resistin like alpha)
- Rgcc (regulator of cell cycle)
- S100a10 (S100 calcium binding protein A10 (calpactin))
- Scarb1 (scavenger receptor class B, member 1)
- Scd1 (stearoyl-Coenzyme A desaturase 1)
- Scn7a (sodium channel, voltage-gated, type VII, alpha)
- Serpina3c (serine (or cysteine) peptidase inhibitor, clade A, member 3C)
- Serpina3n (serine (or cysteine) peptidase inhibitor, clade A, member 3N)
- Sfxn1 (sideroflexin 1)
- Slc16a7 (solute carrier family 16 (monocarboxylic acid transporters), member 7)
- Slc1a5 (solute carrier family 1 (neutral amino acid transporter), member 5)
- Slc6a13 (solute carrier family 6 (neurotransmitter transporter, GABA), member 13)
- Slc7a10 (solute carrier family 7 (cationic amino acid transporter, y+ system), member 10)
- Slit3 (slit guidance ligand 3)
- Smoc1 (SPARC related modular calcium binding 1)
- Sncg (synuclein, gamma)
- Xdh (xanthine dehydrogenase)
- Sort1 (sortilin 1)
- Spg21 (SPG21, maspardin)
- Sucnr1 (succinate receptor 1)
- Sumf1 (sulfatase modifying factor 1)
- Taldo1 (transaldolase 1)
- Thrsp (thyroid hormone responsive)
- Tmem45b (transmembrane protein 45b)
- Tor2a (torsin family 2, member A)
- Tspo (translocator protein)
- Tst (thiosulfate sulfurtransferase, mitochondrial)
- Txn1 (thioredoxin 1)
- Upk1b (uroplakin 1B)
- Wfdc21 (WAP four-disulfide core domain 21)
- Zfp503 (zinc finger protein 503)
- Znrf2 (zinc and ring finger 2)

Gene list: MGS1342 Murine male age10to12w heart v adipose GSE9954
Study: GSE9954
